Gene set: BRD-K24496482_SB590885_A375_24_h_0.04_um
Species: Homo sapiens
Database: Harmonizome dataset LINCS L1000 CMAP Signatures of Differentially Expressed Genes for Small Molecules
Set type: small molecule perturbation
Association: gene-small molecule associations by differential expression of gene following small molecule perturbation
Measurement: gene expression by L1000 assay

Increased expression (115):
- ANXA4 (annexin A4)
- TMEM47 (transmembrane protein 47)
- GBA1LP (glucosylceramidase beta 1 like, pseudogene)
- DECR1 (2,4-dienoyl-CoA reductase 1)
- ACTA1 (actin alpha 1, skeletal muscle)
- PRUNE2 (prune homolog 2 with BCH domain)
- GPM6B (glycoprotein M6B)
- SPATA20 (spermatogenesis associated 20)
- DDX60 (DExD/H-box helicase 60)
- MB (myoglobin)
- PIR (pirin)
- TMT1A (thiol methyltransferase 1A)
- AZGP1 (alpha-2-glycoprotein 1, zinc-binding)
- SULT1A1 (sulfotransferase family 1A member 1)
- PLAAT4 (phospholipase A and acyltransferase 4)
- GATA3 (GATA binding protein 3)
- HCFC1R1 (host cell factor C1 regulator 1)
- PCBP2 (poly(rC) binding protein 2)
- NEAT1 (nuclear paraspeckle assembly transcript 1)
- GPX4 (glutathione peroxidase 4)
- PLP1 (proteolipid protein 1)
- GPRC5B (G protein-coupled receptor class C group 5 member B)
- MEF2C (myocyte enhancer factor 2C)
- TM7SF2 (transmembrane 7 superfamily member 2)
- 1060P11.3
- C1RL (complement C1r subcomponent like)
- LONP2 (lon peptidase 2, peroxisomal)
- SRPK2 (SRSF protein kinase 2)
- TRIM22 (tripartite motif containing 22)
- TNNT1 (troponin T1, slow skeletal type)
- ABAT (4-aminobutyrate aminotransferase)
- H2BC5 (H2B clustered histone 5)
- GAS1 (growth arrest specific 1)
- ST3GAL6 (ST3 beta-galactoside alpha-2,3-sialyltransferase 6)
- SOX2 (SRY-box transcription factor 2)
- C1R (complement C1r)
- VCAM1 (vascular cell adhesion molecule 1)
- IRF9 (interferon regulatory factor 9)
- SCGB1D2 (secretoglobin family 1D member 2)
- PRDX2 (peroxiredoxin 2)
- TST (thiosulfate sulfurtransferase)
- CITED2 (Cbp/p300 interacting transactivator with ED-rich tail 2)
- MVP (major vault protein)
- IFI35 (interferon induced protein 35)
- JUN (Jun proto-oncogene, AP-1 transcription factor subunit)
- GLS (glutaminase)
- HLA-DRB1 (major histocompatibility complex, class II, DR beta 1)
- MINDY1 (MINDY lysine 48 deubiquitinase 1)
- ST6GALNAC2 (ST6 N-acetylgalactosaminide alpha-2,6-sialyltransferase 2)
- CFLAR (CASP8 and FADD like apoptosis regulator)
- MDK (midkine)
- CRABP2 (cellular retinoic acid binding protein 2)
- PRKAR2B (protein kinase cAMP-dependent type II regulatory subunit beta)
- CFB (complement factor B)
- ADD3 (adducin 3)
- CEBPD (CCAAT enhancer binding protein delta)
- ISG15 (ISG15 ubiquitin like modifier)
- PRSS23 (serine protease 23)
- GJA1 (gap junction protein alpha 1)
- ERBB4 (erb-b2 receptor tyrosine kinase 4)
- SULF1 (sulfatase 1)
- RHOB (ras homolog family member B)
- HLA-DPA1 (major histocompatibility complex, class II, DP alpha 1)
- HLA-DPB1 (major histocompatibility complex, class II, DP beta 1)
- TCTN1 (tectonic family member 1)
- VCAN (versican)
- ORAI3 (ORAI calcium release-activated calcium modulator 3)
- GPNMB (glycoprotein nmb)
- HLA-DMA (major histocompatibility complex, class II, DM alpha)
- IGFBP6 (insulin like growth factor binding protein 6)
- ATF3 (activating transcription factor 3)
- CCNG2 (cyclin G2)
- THBS2 (thrombospondin 2)
- EPHA3 (EPH receptor A3)
- ABLIM1 (actin binding LIM protein 1)
- HLA-DRA (major histocompatibility complex, class II, DR alpha)
- MATN2 (matrilin 2)
- LAMP2 (lysosome associated membrane protein 2)
- SERPINA3 (serpin family A member 3)
- DGLUCY (D-glutamate cyclase)
- PLEKHM1 (pleckstrin homology and RUN domain containing M1)
- CDKN1B (cyclin dependent kinase inhibitor 1B)
- NEU1 (neuraminidase 1)
- WBP1L (WW domain binding protein 1 like)
- NR4A2 (nuclear receptor subfamily 4 group A member 2)
- ANXA9 (annexin A9)
- C6orf62 (chromosome 6 open reading frame 62)
- RSRP1 (arginine and serine rich protein 1)
- AHNAK2 (AHNAK nucleoprotein 2)
- TTC39A (tetratricopeptide repeat domain 39A)
- TNNC1 (troponin C1, slow skeletal and cardiac type)
- CRYAB (crystallin alpha B)
- PIP (prolactin induced protein)
- YPEL5 (yippee like 5)
- PBXIP1 (PBX homeobox interacting protein 1)
- BST2 (bone marrow stromal cell antigen 2)
- CTSA (cathepsin A)
- SCRG1 (stimulator of chondrogenesis 1)
- MAGED2 (MAGE family member D2)
- NSG1 (neuronal vesicle trafficking associated 1)
- ALDH6A1 (aldehyde dehydrogenase 6 family member A1)
- PEG3 (paternally expressed 3)
- PRAF2 (PRA1 domain family member 2)
- IFITM1 (interferon induced transmembrane protein 1)
- CD74 (CD74 molecule)
- PYCARD (PYD and CARD domain containing)
- TNFSF10 (TNF superfamily member 10)
- METRN (meteorin, glial cell differentiation regulator)
- GSTA1 (glutathione S-transferase alpha 1)
- SLC35E2B (solute carrier family 35 member E2B)
- GSTA4 (glutathione S-transferase alpha 4)
- IFI27 (interferon alpha inducible protein 27)
- IFI6 (interferon alpha inducible protein 6)
- TPP1 (tripeptidyl peptidase 1)
- CLU (clusterin)

Decreased expression (78):
- SPRY2 (sprouty RTK signaling antagonist 2)
- CCND1 (cyclin D1)
- ETV4 (ETS variant transcription factor 4)
- LIF (LIF interleukin 6 family cytokine)
- NT5E (5'-nucleotidase ecto)
- PRMT1 (protein arginine methyltransferase 1)
- EPHA2 (EPH receptor A2)
- ELK3 (ETS transcription factor ELK3)
- CEMIP2 (cell migration inducing hyaluronidase 2)
- GNAS (GNAS complex locus)
- PAICS (phosphoribosylaminoimidazole carboxylase and phosphoribosylaminoimidazolesuccinocarboxamide synthase)
- DUSP6 (dual specificity phosphatase 6)
- SINHCAF (SIN3-HDAC complex associated factor)
- SPRY4 (sprouty RTK signaling antagonist 4)
- PLAUR (plasminogen activator, urokinase receptor)
- MYC (MYC proto-oncogene, bHLH transcription factor)
- IGFBP3 (insulin like growth factor binding protein 3)
- EGR1 (early growth response 1)
- STC1 (stanniocalcin 1)
- SLC39A8 (solute carrier family 39 member 8)
- ACTN1 (actinin alpha 1)
- LRRFIP1 (LRR binding FLII interacting protein 1)
- IER3 (immediate early response 3)
- GSPT1 (G1 to S phase transition 1)
- DCBLD2 (discoidin, CUB and LCCL domain containing 2)
- NET1 (neuroepithelial cell transforming 1)
- STK17A (serine/threonine kinase 17a)
- GALNT14 (polypeptide N-acetylgalactosaminyltransferase 14)
- CD24 (CD24 molecule)
- STX1A (syntaxin 1A)
- CSTA (cystatin A)
- PHLDA2 (pleckstrin homology like domain family A member 2)
- TCL1A (TCL1 family AKT coactivator A)
- ZNF185 (zinc finger protein 185 with LIM domain)
- SRGN (serglycin)
- SLC7A5 (solute carrier family 7 member 5)
- DKC1 (dyskerin pseudouridine synthase 1)
- TACSTD2 (tumor associated calcium signal transducer 2)
- TSPAN8 (tetraspanin 8)
- KRT18 (keratin 18)
- PODXL (podocalyxin like)
- SLC20A1 (solute carrier family 20 member 1)
- CXCL1 (C-X-C motif chemokine ligand 1)
- ENO2 (enolase 2)
- COL4A2 (collagen type IV alpha 2 chain)
- P2RX5 (purinergic receptor P2X 5)
- ID1 (inhibitor of DNA binding 1)
- CXCL13 (C-X-C motif chemokine ligand 13)
- RFC2 (replication factor C subunit 2)
- KRT7 (keratin 7)
- SLC5A6 (solute carrier family 5 member 6)
- FOSL1 (FOS like 1, AP-1 transcription factor subunit)
- DUSP4 (dual specificity phosphatase 4)
- GALNT3 (polypeptide N-acetylgalactosaminyltransferase 3)
- GPRC5A (G protein-coupled receptor class C group 5 member A)
- HMGA1 (high mobility group AT-hook 1)
- UBE2S (ubiquitin conjugating enzyme E2 S)
- ANXA3 (annexin A3)
- TM4SF1 (transmembrane 4 L six family member 1)
- DEFB1 (defensin beta 1)
- SMAGP (small cell adhesion glycoprotein)
- VEGFA (vascular endothelial growth factor A)
- DKK1 (dickkopf Wnt signaling pathway inhibitor 1)
- S100A2 (S100 calcium binding protein A2)
- PLXNA1 (plexin A1)
- DDX21 (DExD-box helicase 21)
- TMEM158 (transmembrane protein 158)
- CDC6 (cell division cycle 6)
- TRAF3 (TNF receptor associated factor 3)
- MMP9 (matrix metallopeptidase 9)
- FABP5 (fatty acid binding protein 5)
- ENC1 (ectodermal-neural cortex 1)
- GDF15 (growth differentiation factor 15)
- TGM2 (transglutaminase 2)
- CDC25A (cell division cycle 25A)
- TLR4 (toll like receptor 4)
- S100A9 (S100 calcium binding protein A9)
- POLR1G (RNA polymerase I subunit G)
